# CPC010 VCAP 24H-BRD-K53423944-10.0

Organism: Homo sapiens
Source: Enrichr library LINCS L1000 Chem Pert
Set type: genes differentially expressed after treatment with a drug or compound
Resource: https://clue.io/

Up-regulated or higher (64):
ACHE, ADH5, ANKMY1, ANKRA2, AP3S2, APMAP, APOE, ARID1A, ARID4B, ARSD, ASB8, ATP13A1, ATP2B1, B4GALT4, BAHCC1, CA12, CASP1, CAV1, CCHCR1, CCKAR, CDC14B, CGREF1, CHRNG, CIAO3, CMAS,
CUL9, DAXX, DCX, DLEC1, DNAH6, DYNC1LI1, FAM234B, FAM53C, FNDC11, GGCX, GHR, GNAS, GOLGB1, GPR173, GPR176, HLA-C, IFNA2, IL16, ITGA8, KIFBP, LDB3, LSM14A, MVB12B, MYL9, NOL3,
NPR2, NPRL3, NPY, NR3C1, NTRK2, POLD4, PPP2R5D, RADX, RASL10A, RPN1, SPAG7, TM4SF1, TMEM230, TRIM13

Down-regulated or lower (71):
ABCB6, ANXA2P3, APBB2, APOBEC1, APOOL, ARF1, ARHGAP33, ARHGAP35, ASS1, B3GALT1, BBS9, BMAL1, CALM3, CANT1, CAPN2, CASP6, CBS, CCNH, CD47, CES1, CHL1, CIB2, CLIC4, CLTB, COG7,
COL4A1, CRY2, CTAG2, CYP4B1, DCHS1, DMAC2, DNAJC24, EFNA4, EHD2, EN1, EVA1B, FASTKD2, FBXL8, FGFR2, FMO1, GABRA4, GART, GATA3, GATA4, GPX5, HNRNPL, ICA1, IHH, INTS3, JADE2,
KIAA0485, MBNL2, MISP, MSH6, MYO1F, NR2E3, NRIP1, PCLAF, PPP1R17, PSMG1, PVR, RBM6, RFX5, SMNDC1, SPTAN1, STXBP2, TDRD3, TRIB1, TSLIG2, ZBTB3, ZMYM2
